# BRD-K68174511_torin-2_HCC515_24_h_10_um

Organism: Homo sapiens
Source: Harmonizome dataset LINCS L1000 CMAP Signatures of Differentially Expressed Genes for Small Molecules
Set type: small molecule perturbation
Association: gene-small molecule associations by differential expression of gene following small molecule perturbation
Measurement: gene expression by L1000 assay

Increased expression (160):
PCBP2, KYNU, 1060P11.3, HOXC6, KDM5B, CCDC93, TMEM260, RBM5, SLC1A1, CCL18, NSMF, IRS2, STYXL1, H2AC6, UBE2B, N4BP2L2, WASHC4, SRSF7, ZCCHC14, SLC38A1, RAB9A, SPATA20, SLC35E2B, BRD2, RIOK3,
ICAM1, SLC7A7, TPP1, TPSAB1, COL10A1, TSPAN4, MXI1, S100P, TPSB2, NEU1, OSER1, RAD9A, PHF1, UGDH, CTSB, KHDRBS1, MAFB, STX1A, PILRB, SPAG9, SELENOP, VNN1, PDIA5, KLHL24, CLU,
RALA, LACTB2, HMOX1, CD55, GADD45A, SRD5A1, LAMA3, MARF1, CFP, TYMP, AKAP13, RBKS, DMTF1, VDAC1, ATP2B1, IGBP1, MCOLN1, LOC399491, RB1CC1, PTBP2, LONP2, SNHG32, SLC7A11, ENOSF1, TEX10,
P2RX4, EIF4B, CSNK2A2, MEF2C, CYB5R1, PKD1P1, AKR7A3, NPC1, LETMD1, GAA, CLK4, EVI2A, ANKRD12, DNAJC12, GPNMB, OSBPL1A, CTSA, AHNAK2, CPVL, COL2A1, GBP2, RRAGD, ABCC3, HSPBAP1, SULT1C2,
GSDMB, SPG7, SAT1, ZNF292, PNRC1, DALRD3, PIK3C3, FOXO4, TBC1D15, PAN2, SLC6A15, RPL31, ZDHHC6, KDM3A, RELB, SULT1A1, SQSTM1, NRN1, HBP1, ZSWIM8, GOLGA8B, CXCR4, PARP6, TFPI, CDK12,
UAP1L1, AKAP9, DNAJB2, IGF2BP3, TAF1D, MAP2K5, RRAGC, CBLB, NEAT1, CCNG2, PPP1R15A, DDIT3, GNPDA1, NPC2, CNR1, ANK3, CCNL2, CLC, HDAC5, CROCCP2, CHI3L1, DDX17, AMDHD2, GLS, TSC22D3,
GOLGA8A, RAP1GAP, KLF6, HTATIP2, RSRP1, MTMR11, CCNB1IP1, WSB1, ZNF91, ATF4

Decreased expression (122):
SMARCA1, KPNA2, LIG1, JCHAIN, MFAP4, NR2F2, PPP1R3C, LGALS3BP, ACKR3, EIF5A, COL4A2, ARL4C, KCTD12, CD74, LMNB1, DDIT4, CALD1, NDN, PCNA, EPB41L2, EIF4E, LMO2, DKK1, CPOX, PLOD2,
HDGFL3, TSPYL5, DLK1, CCND2, HMBS, IGL, RRM2, H2AX, ALDH1A1, ITM2A, COL15A1, EHF, FOLR1, CEACAM1, CAV2, PRSS23, CD24, FABP5, CCNA2, ID3, EPHA2, MYCBP, TRIM14, IDH1, MPZL2,
CCL2, PIGR, MCAM, CSE1L, COL4A1, TK1, GSTP1, CD44, HPRT1, MCM3, ID1, SOSTDC1, CPE, YWHAE, FEN1, CTSZ, HES1, MYBL2, RFC3, MCM10, TFDP1, TIGAR, FGFR3, TFRC, RRM1,
CDK2, MCM6, NME4, CKB, MBNL1, TACSTD2, TIMELESS, LBH, HMGCS2, IFI16, OAT, THBS1, IGFBP5, HNRNPAB, TUBG1, ARHGDIB, RCAN2, CAV1, CCND1, KRT15, OLFM4, GINS1, NLRP2, GJA1, KRT13,
MEIS2, FSTL1, ITGA4, ELAVL1, PSPH, DDX21, ZNF652, ABCD3, TFPI2, KAZN, MSH6, DKK3, MLLT11, IGFBP3, CDC25A, MMP10, MYH10, LDHB, SOX17, SCGB2A1, WFDC2, GALNT12
